# Methyltransferases Mettl3 14 Anti-Pd-1 GSE142589 1

Organism: Mus musculus
Source: Enrichr library RNAseq Automatic GEO Signatures Mouse
Set type: genes differentially expressed between conditions of a GEO RNA-seq study

Up-regulated or higher (250):
Phf11b Myh10 H2-DMb2 Dtx3l Kif21b Tmem229b Hk3 Tnfsf10 H2-DMb1 Gbp7 Slc37a1 Pim1 Gm43302 Pik3ap1 Irf5 Gvin-ps2 Naaa Oasl2 Klrk1 Fndc9 Slc15a3 Tiam1 Batf2 Sp110 Cemip
Psme1 Fut7 Herc6 Tbxas1 Cd74 Ube2l6 Gvin5 Gbp5 Dgka Tcf7 Slfn8 Gbp2b Nod2 Samhd1 Ikzf3 Unc5a Treml4 Tbc1d9 Itgal Hcar2 Ly6a H2-Aa Prex1 Kcnf1 Hk2
Ifih1 Mov10 Tjp3 Slamf7 Cpt1c Rinl Mmp25 Nfatc2 S1pr4 Igtp Acap1 Cd7 Dnase1l3 Gbp4 Tlr9 Sytl3 Slco3a1 Tlr12 Itk Cyfip2 Asap3 Lat Tnfaip3 Ly6c2 H2-T24
Il18bp Cxcl9 Rigi Mbp Psmb9 Hcls1 Ckb AC132444.1 Axin2 Serpina3f Tmem140 Ppfia4 Pglyrp2 Mical1 Gbp3 Ifi44 Satb1 Chga Rtp4 Acod1 Map3k9 Apol9a Tnni3 Dock2 Ciita
Slc8a1 Celsr1 Iigp1 Tgtp1 Kcnh4 Ptk2b Sdc3 Pfkfb3 Ubash3b Lcp2 Plcb2 Gvin4 Irgm1 Gvin2 Haao Il12rb1 Tap2 Pacsin1 Pnma6e Apol6 Ifi47 Tchh H2-T23 Cd19 BC023105
Dennd1c Zbp1 Stat5a Themis2 Rnf19b Slc7a8 Sema4d Irgm2 Gfpt2 Stat2 Fscn2 Slamf8 Hivep3 Fnbp1 Il27 Stat1 Gbp10 Irf7 Pfkp Fgl2 Cbfa2t3 Cacna1h Cercam Bcl2l14 Spats2l
Tgtp2 Dclk2 Ust Sp140l1 Camk1d Oas1b Rnf43 Cytip Gm12185 Wdfy4 Tapbp Trafd1 Hap1 Cxcl10 Parp9 Dnaaf3 Inpp5j F830016B08Rik Sectm1a Irf1 Ly6c1 Phf11d Tapbpl Gbp9 Irf9
Cxcl11 Sp140l2 Apol10b Gm15821 Gm5970 Gm17334 Serping1 Ido2 H2-Ab1 Disc1 Apol9b Parp14 Rtl5 Slfn1 Adgrg5 Gvin-ps6 Parp12 Col9a3 AC133103.1 Fgd2 Myo15b Col7a1 Gbp11 Slurp1 Clec12a
Htr7 Ccdc88b Epsti1 Gbp2 BC147527 Il2rg Ido1 Gbp8 Col28a1 Lao1 Maob Tap1 Mycbpap Ms4a4c Draxin Xaf1 Psmb8 Atf3 Phf11a Chrnb2 Adgrd1 Gm10693 Lingo3 Ntn1 Shc2
Tlr11 Serpina3g Gm12250 Gbp6 Card11 Csprs H2-Eb1 Il15ra Wdr86 Ubd Slfn10 Btla Gm6034 Fmnl1 Gm18301 Cd180 Phf11c Ifi44l Oas3 Fst Itga8 Il27ra Ptpn6 Nlrc5 Rap1gap2

Down-regulated or lower (250):
1810009A15Rik, 2610008E11Rik, Aasdhppt, Abcb10, Abcb1a, Abcc9, Acp1, Acsbg1, Acta1, Adh5, Adrm1b, Agap1, Agt, Alas2, Alkbh8, Ammecr1, Angptl6, Antxr2, Asb3, Aspn, Atpaf1, Atrnl1, Ca6, CAAA01147332.1, Camk2n1,
Caml, Ccdc186, Ccnb1ip1, Chrnb1, Cldn6, Cmss1, Cp, Creb3l2, Cry1, Csn3, Ctbs, Ctsl, Cyb561, Cyp2c55, Dars2, Dcaf6, Dhrs9, Dio2, Dmxl1, Dnajb9, Dpep2, Dus4l, Dync2li1, Dyrk3, Eda2r,
Eif4a1, Eola1, Eri2, Eya1, Fam117b, Fam135a, Fam171a1, Fam171b, Fam199x, Fat2, Fcna, Fgf14, Fggy, Fkbp5, Fktn, Flvcr1, Fmnl2, Fmo1, Foxa1, Fpgt, Frk, Fzd6, Gas2, Gemin6, Get1,
Gk2, Glce, Glmn, GM10040, Gm15446, Gm29216, Gm37240, Gm43517, Gm5148, Gm6483, Gm6806, Gm9938, Gnpnat1, Golm2, Gpihbp1, Gpr22, Gprc5b, Gpx4, Grcc10, Gsdme, Gspt2, Gsta4, Gtf2b, Gtf2e1, H3f3c,
Hao1, Hba-a1, Hba-a2, Hbb-bs, Hbb-bt, Hbp1, Hibadh, Hmgb1-ps8, Hspa13, Hycc2, Ica1, Il1rl2, Irx1, Itfg1, Itga10, Itgbl1, Jkamp, Jmy, Kcnj8, Kdm5b, Kdsr, Klf9, Krt20, Lage3, Lancl3,
Ldlrad4, Lgalsl, Lias, Lrig2, Lrrn3, Lsm1, Lyplal1, Lyve1, Map3k6, Mars2, Mest, Mettl4, Mgp, Mios, Mlh3, Mnd1, Mrpl50, Mrrf, Ms4a4a, Mterf1b, Mttp, Myh1, Myh2, Mylpf, Myo6,
Naa11, Nars2, Nhej1, Nip7, Noc3l, Noct, Nova1, Nudcd2, P2rx1, Pam, Pcdhb18, Pcgf6, Pcnx4, Pdzd8, Per2, Plag1, Ppl, Ppp1r14b, Prdm5, Prkg2, Prmt6, Prnp, Prune2, Prxl2c, Pter,
Rab11fip2, Rab3gap1, Rad9b, Rcor3, Rdh10, Rgma, Rhoj, Rin2, Rnf103, Rnf170, Rnmt, RP23-220F20.2, Rpap2, Rpl17, Rpl18a, Rpl36a, Rpl5, Rpp38, Rps15a, Rps18, Rps4x, Rundc3b, Rwdd4a, Sgcd, Sgms1,
Sh3bgrl2, Siah1a, Slc16a4, Slc22a23, Slc24a5, Slc38a4, Slc38a6, Slc39a10, Sorbs1, Sox4, Sparcl1, Ssbp1, St7l, Taf4b, Tbc1d12, Tcim, Tenm4, Tex30, Tfb2m, Them4, Thnsl1, Thyn1, Tia1, Timm21, Tlcd1,
Tsc22d3, Ttc23, Ttc33, Twnk, Ube2w, Ubxn7, Vsig4, Wdr12, Wdr31, Wdr47, Yes1, Zfas1, Zfp111, Zfp112, Zfp12, Zfp157, Zfp266, Zfp317, Zfp369, Zfp606, Zfp68, Zfp788, Zkscan5, Zmym5, Zzz3

Study: GSE142589
